# Bmpr2 dominant negative mutation BMPR2delx4+ mouse GSE5255 sample 1727

Organism: Mus musculus
Source: Enrichr library Gene Perturbations from GEO
Set type: genes differentially expressed after knockdown, knockout, mutation or overexpression of the named gene
Resource: http://www.ncbi.nlm.nih.gov/geo/

Up-regulated or higher (257):
Abcg1, Ablim3, Abracl, Acaa1b, Acot7, Acoxl, Acsl5, Adamtsl2, Adgre1, Akr1a1, Akr1b1, Alox5ap, Ang3, Anxa5, Ap2s1, Apoc1, Apoe, Arhgdia, Arhgdib, Arpc4, Atp1b3, Atp5f1e, Atp5me, Atp5mf, Atp5mj,
Atp5mk, Atp5pd, Atp5po, Atp6v0c, Atp6v0d1, Atp6v0d2, Atp6v0e, Atp6v1f, Bcl2a1d, Bud31, C1qa, C1qc, Calr, Capg, Ccl6, Cct5, Cd14, Cd44, Cd52, Cd68, Cd74, Cebpa, Cebpb, Cfl1, Chi3l1,
Chia1, Chil3, Clec2d, Clec4n, Clec7a, Cndp2, Cnih1, Col3a1, Col4a1, Cops9, Coro1a, Cotl1, Cox4i1, Cox5a, Cox6b1, Cox7a2, Crip1, Cst3, Cstb, Ctla2a, Ctsc, Ctsd, Ctsh, Ctss, Ctsz,
Cxcl15, Cyba, Cybb, Dbi, Dram1, Dynlt1a, Ear12, Ear3, Eln, Elovl1, Emilin2, Erp29, F7, Fabp1, Fabp5, Fasn, Fau, Fcer1g, Fcgr3, Fis1, Flot2, Fpr2, Ftl1, Fxyd5, Gm10221,
Gm10268, Gm12481, GM3601, Gm5526, Gpx1, Gpx4, Gyg1, Gzma, H2ac23, Hc, Hexa, Hspa5, Hspa8, Idi1, Ifi205, Ifi30, Igfbp4, Il18, Il33, Itgax, Itgb2, Itih4, Krt7, Krt79, Laptm5,
Lcn2, Lgals1, Lgals3, Lilrb4a, LOC100504949, Lpcat1, Lrg1, Lyz1, Lyz2, Mal2, MARC2, Mcemp1, Mfap4, Mgp, Mid1ip1, Mndal, Mpeg1, Mrc1, Mrpl20, Msrb1, Psap, Mtch1, Muc1, Myadm, Myl6, Naca,
Napsa, Ncf2, Ndufa2, Ndufs6, Nedd8, Nfe2l1, Nme2, Npc2, Ear2, Nrep, Pglyrp1, Phpt1, Plac8, Pld3, Pld4, Plet1, Plin2, Polr2l, Ppid, Ppp1r14a, Prdx5, Prr13, Psma2, Psmb4, Psmb5,
Psmb6, Psmb7, Psme1, Psme2, Pygl, Rassf3, Reep5, Retnla, Rnase4, Rnaset2b, Rnh1, Rpl10a, Rpl11, Rpl22l1, Rpl23a, Rpl26, Rpl27, Rpl27a, Rpl35, Rpl35a, Rpl36al, Rpl37a, Rpl37rt, Rpl38, Rpl39,
Rpl8, Rplp0, Rplp2, Rps18-ps6, Rps27l, Rps27rt, Rps28, S100a10, S100a4, S100a6, S100a8, S100a9, S100g, Saa3, Sat1, Scd1, Sec61b, Sec61g, Septin4, Sftpa1, Sftpb, Sftpd, Slc15a3, Slc34a2, Slfn2,
Slpi, Snrpd2, Snrpe, Snrpg, Acat2, Sparc, Srp14, Syngr2, Taldo1, Tceal9, Tgfbi, Timp1, Tinag, Tkt, Tma7, Tmbim6, Tmem14c, Tmem256, Tmsb10, Lcp1, Tspo, Txn1, Tyrobp, Ubxn1, Uqcr11,
Uqcrb, Vamp8, Vasp, Wfdc17, Wfdc21, Yeats4

Down-regulated or lower (343):
1200015M12Rik 1200016E24RIK 2900001G08Rik 2900054C01Rik 3930401B19Rik 6230424C14Rik 6820431F20Rik 9630010G10Rik 9930031P18Rik A430108E01RIK AA409587 Acer2 Actb Actc1 Acvrl1 Adamts1 Adgre5 Adgrf5 Adh1 Adrb2 AI956758 Ak7 Akap12 Alas1 Aldh1a1
Aldh1a2 Aldh6a1 Amotl2 Aox1 Aox3 App Aqp1 Arf1 Por Arrdc3 Atp2a2 Atp5f1b AU020206 AY036118 B2m BC094435 Bmp4 Bmp6 Bmpr2 Btg2 Bvht C78339 Calcrl Cald1 Card10
Caskin2 Cat Cav1 Cav2 Cavin2 Cbr2 Cckar Ccn1 Ccn2 Ccnl1 Cd24a Cd47 Cd81 Cd9 Cdh11 Cemip2 Cfap126 Cfap141 Chchd10 Ckmt2 Cldn5 Clec14a Clic4 Clic5 Clk1
Cnn1 Col13a1 Col6a2 Col6a3 Crim1 Crlf3 Csde1 Csrp1 Csrp3 Cxcl1 Cxcl2 Cyb5a Cyp2a5 Cyp2b10 Cyp2f2 Cyp2s1 Cyp4b1 Cyyr1 D19Ertd409e Dbp Dcn Dctn6 Ddit4 Ddx3x Dennd2b
Depp1 Dock9 Dpt Drc12 Dstn Dusp1 Dusp6 Dynlrb2 E430024C06RIK Eef1a1 Efemp1 Efnb1 Egfl7 Egr1 Ehd4 Eif4a2 Elovl5 Emp2 Epas1 Ephx1 Erdr1x Errfi1 Esam F2r Fat1
Fendrr Fhl1 Flna Fmo1 Fmo2 Fmo3 Fos Foxa1 Foxf1 Fzd4 Gabrp Gata2 Gdpd3 Gimap8 Gm19313 GM20309 Gm3150 Gm3579 Gm4076 Gpm6a Gpr155 Grem2 Gsta3 Gsta4 Gstm1
Gstm2 Gucy1a1 H2-K1 H2-L H2-Q6 H2-Q7 H2-T11-ps H2bc22 H3f3b Hectd1 Helz2 Higd1c Hmcn1 Hnrnpu Hp Hpgd Hsd11b1 Hspa1b Icam1 Id1 Id4 Ier2 Ier3 Ifitm2 Igfbp2
Igfbp5 Igfbp6 Igha Igkv6-23 Irf1 Irs1 Itm2b Jun Junb Kdr Klf2 Klf4 Klf7 Klf9 Kmt2e Krt80 Laptm4a Ldhb LHFP Limch1 Lims2 LOC100504120 LOC100505088 Lratd2 Lrp4
Lsm14a Ltbp4 Luc7l3 Ly6a Ly6c1 Lyve1 Macf1 Malat1 Mat2a Mbnl2 Mgst1 Morf4l1-ps1 Ms4a4d Msn Mxra8 Myh10 Myh11 Myh14 Myh6 Myl4 Myl7 Myl9 Mylip Myoz2 Neat1
Nedd4 Nelfa Nfkbia Nisch Notch1 Nr1d1 Nr4a1 Nrp1 Ogn Pabpc1 Pabpn1 Pacsin2 Pakap Pcbp1 Pcolce2 Pdzd2 Pgrmc1 Phlpp1 Plagl1 Plpp3 Pon1 Ppp2r1a Prdx6 Prickle2 Pkd2
Prx Ptma Ptprb Ptprm Pxdc1 Pxdn Pmp22 Tns1 Ramp2 Rapgef2 Rbm39 Rbms1 Reck Rheb Zfp36 Rnf167 Rpl14-ps1 Rpl4 Rsrp1 Cd36 Scel Scgb1a1 Scgb3a1 Scgb3a2 Scn7a
Scnn1g Selenbp1 Selenow Sema3c Sema3g Serinc1 Serping1 Sertad2 Sf3b1 Shank3 Slc16a11 Slc3a2 Slc43a3 Slco2a1 Smad6 Smurf2 Snrk Xdh Sox17 Sox18 Sp3 Sparcl1 Sptan1 Sptbn1 Sqstm1
Srrm2 Srsf5 Synm Tcap Tcf21 Tcim Tek Tgfbr3 Thbd Timp3 Tjp1 Tmcc2 Tmem100 Tmem212 Tmem87a Tmt1a Tmt1a2 Tmt1a3 Tnnc1 Tnni3 Tnnt2 Tns3 Tppp3 Tspan13 Tspan4
Tuba1b Txnip Uba52 Ubl3 Ushbp1 Vcl Vegfa Vegfc Vwf Wnk1 Xist Ybx1 Zbtb16 Zbtb20 Zfp36l1 Zfp871 Zmynd11 Zscan26

Study: GSE5255
